# Mifepristone_NCI-H661

Organism: Homo sapiens
Source: Harmonizome dataset Tahoe Therapeutics Tahoe 100M Perturbation Atlas
Set type: drug perturbation
Association: gene-drug perturbation associations by differential expression of gene following drug perturbation
Measurement: gene expression by RNA-seq

Mifepristone perturbation in NCI-H661 cell line (Tahoe Therapeutics)

Increased expression (100):
- HSP90AB1 (heat shock protein 90 alpha family class B member 1)
- COL5A2 (collagen type V alpha 2 chain)
- HNRNPU (heterogeneous nuclear ribonucleoprotein U)
- PEG10 (paternally expressed 10)
- TMSB4X (thymosin beta 4 X-linked)
- PABPC1 (poly(A) binding protein cytoplasmic 1)
- POTEF (POTE ankyrin domain family member F)
- TOP2A (DNA topoisomerase II alpha)
- CENPF (centromere protein F)
- MKI67 (marker of proliferation Ki-67)
- NPM1 (nucleophosmin 1)
- ACTG1 (actin gamma 1)
- YBX1 (Y-box binding protein 1)
- HSP90AA1 (heat shock protein 90 alpha family class A member 1)
- HDAC9 (histone deacetylase 9)
- TPX2 (TPX2 microtubule nucleation factor)
- DST (dystonin)
- TSC22D2 (TSC22 domain family member 2)
- WDR43 (WD repeat domain 43)
- UACA (uveal autoantigen with coiled-coil domains and ankyrin repeats)
- THBS1 (thrombospondin 1)
- DNAJC5 (DnaJ heat shock protein family (Hsp40) member C5)
- POLR2B (RNA polymerase II subunit B)
- PCBP2 (poly(rC) binding protein 2)
- KIF5B (kinesin family member 5B)
- FBL (fibrillarin rRNA 2'-O-methyltransferase)
- ITGB1 (integrin subunit beta 1)
- MYH9 (myosin heavy chain 9)
- RBM39 (RNA binding motif protein 39)
- MATR3 (matrin 3)
- EIF3A (eukaryotic translation initiation factor 3 subunit A)
- PSMD2 (proteasome 26S subunit ubiquitin receptor, non-ATPase 2)
- RPL4 (ribosomal protein L4)
- SUPT5H (SPT5 homolog, DSIF elongation factor subunit)
- PDE4D (phosphodiesterase 4D)
- RPL3 (ribosomal protein L3)
- EIF4A1 (eukaryotic translation initiation factor 4A1)
- FUBP1 (far upstream element binding protein 1)
- FIP1L1 (factor interacting with PAPOLA and CPSF1)
- TPM3 (tropomyosin 3)
- AHNAK (AHNAK nucleoprotein)
- ANKRD33B (ankyrin repeat domain 33B)
- RLF (RLF zinc finger)
- ZFR (zinc finger RNA binding protein)
- MYL6 (myosin light chain 6)
- SFPQ (splicing factor proline and glutamine rich)
- RTN4 (reticulon 4)
- HSPD1 (heat shock protein family D (Hsp60) member 1)
- ZNF292 (zinc finger protein 292)
- FAT1 (FAT atypical cadherin 1)
- PRKDC (protein kinase, DNA-activated, catalytic subunit)
- HNRNPA1 (heterogeneous nuclear ribonucleoprotein A1)
- CTNNB1 (catenin beta 1)
- PTMA (prothymosin alpha)
- SYNCRIP (synaptotagmin binding cytoplasmic RNA interacting protein)
- NOP58 (NOP58 ribonucleoprotein)
- ADAM9 (ADAM metallopeptidase domain 9)
- PDGFC (platelet derived growth factor C)
- PDIA6 (protein disulfide isomerase family A member 6)
- EIF5AL1 (eukaryotic translation initiation factor 5A like 1)
- PUM1 (pumilio RNA binding family member 1)
- ANXA1 (annexin A1)
- EZR (ezrin)
- EIF4B (eukaryotic translation initiation factor 4B)
- ZEB2 (zinc finger E-box binding homeobox 2)
- VAPA (VAMP associated protein A)
- SF3B2 (splicing factor 3b subunit 2)
- PPP1R12A (protein phosphatase 1 regulatory subunit 12A)
- PTPN12 (protein tyrosine phosphatase non-receptor type 12)
- KPNB1 (karyopherin subunit beta 1)
- YWHAE (tyrosine 3-monooxygenase/tryptophan 5-monooxygenase activation protein epsilon)
- RAB2A (RAB2A, member RAS oncogene family)
- LHFPL6 (LHFPL tetraspan subfamily member 6)
- PRRC2C (proline rich coiled-coil 2C)
- HMGB2 (high mobility group box 2)
- WDR26 (WD repeat domain 26)
- NTM (neurotrimin)
- RAD21 (RAD21 cohesin complex component)
- SET (SET nuclear proto-oncogene)
- NIPBL (NIPBL cohesin loading factor)
- CCNL1 (cyclin L1)
- PSMD14 (proteasome 26S subunit, non-ATPase 14)
- LUC7L3 (LUC7 like 3 pre-mRNA splicing factor)
- PSMD8 (proteasome 26S subunit, non-ATPase 8)
- ANXA2 (annexin A2)
- TOP1 (DNA topoisomerase I)
- TCEA1 (transcription elongation factor A1)
- TXNRD1 (thioredoxin reductase 1)
- MKLN1 (muskelin 1)
- BAZ1A (bromodomain adjacent to zinc finger domain 1A)
- ANLN (anillin, actin binding protein)
- RNF145 (ring finger protein 145)
- PPFIBP1 (PPFIB scaffold protein 1)
- ATAD2 (ATPase family AAA domain containing 2)
- SF3B1 (splicing factor 3b subunit 1)
- CHD1 (chromodomain helicase DNA binding protein 1)
- ARL6IP1 (ARL6 interacting reticulophagy regulator 1)
- SMC4 (structural maintenance of chromosomes 4)
- OGA (O-GlcNAcase)
- ECT2 (epithelial cell transforming 2)

Decreased expression (100):
CADM2 ERBB4 IMMP2L COL11A1 CDH6 GAPDH CTNNA3 PCLO CDH10 ADGRL2 HCN1 CTNNA2 HS3ST5 NCAM2 RALGAPA1 ADGRV1 PCDH9 GALNTL6 B2M PHIP TTC28 PLEKHA5 ZC3HAV1 ISG15 HMCN1
SMYD3 NPAS3 RPS6 COL1A2 RPS16 TMSB10 SREBF2 SIPA1L3 PCDH7 GNAS TMTC2 P4HA1 FAM177A1 WSB1 RBM20 SLC5A3 RPL35A KCTD16 MDK HMGA2 CUX1 TPT1 RCOR1 HSPB1 SYT1
ROBO2 FGF13 BMPR2 INTS6 AKAP9 IGF2BP3 RAD51B PPDPF GPC3 BMPR1A ATXN2 BPTF ROBO1 TRPS1 HSPA5 BACH2 PRKD1 IRF2BP2 TBL1X TRIM2 CSMD3 EGLN3 MED12L ATXN1 NBEAL1
TNRC6B TRIO LPIN2 PGK1 PARD3B ZSWIM6 BRWD1 DLG1 COL3A1 SEMA3D GNB1 UBE2H SPATS2L NHSL1 GULP1 RPL31 ADGRL3 ANK2 NFE2L2 CNTN6 TFRC PBX3 GSE1 PRR16 MED13L
